Gene set: Myd88 Inducing Tlr2 Cd14 GSE70135 2
Species: Mus musculus
Database: Enrichr library RNAseq Automatic GEO Signatures Mouse
Study: GSE70135
Set type: genes differentially expressed between conditions of a GEO RNA-seq study

Up-regulated or higher (250):
2810459M11Rik, 9130008F23Rik, Acsm3, Adam10, Adam28, Adam9, Adra2a, Agmo, AIM1, Anks4b, Anxa1, Anxa8, Apobec3, Aqp5, Atad2, Atp10b, Atp2c2, Atp6v0d2, Avil, B4galt3, Basp1, Bcl2l14, Blnk, Bpifa6, Bpifb1,
Bpifb4, Brca1, Btbd19, C77370, Capg, Capn5, Casp8, Cblc, Ccdc25, Ccnd1, Cd14, Cd44, Cd9, Cdcp1, Ceacam1, Cela1, Cep290, Cfi, Cftr, Clcn5, Cldn7, Clec2f, Clrn3, Clu, Cmpk1,
Cntn5, Ctsl, Cx3cl1, Cyp4f40, Dclk1, Dcxr, Dgkd, Dock11, Dtl, Ehf, Enc1, Epcam, Ephb2, Eps8l3, Erbb3, Etnk1, Eya2, Fam111a, Fat1, Fmnl2, Foxa1, Fras1, Fuca1, Gadd45a, Galnt1,
Galnt4, Galnt6, Galnt7, Gch1, Gdpd1, Gfpt1, Gkn3, Gm15280, Gm379, Golm1, Gpa33, Gpr55, Gpx2, Gsdmd, Gss, Gsr, Hck, Heatr5a, Hgfac, Hif1a, Hmga1, Ibtk, Idh1, Iffo2, Ifngr2,
Ikzf2, Il18r1, Il36a, Il36b, Ints2, Ippk, Irag2, Irak4, Itprid1, Kbtbd11, Kcnk1, Kif21b, Kif5b, Kif5c, Kras, Krt7, Krtcap3, Las1l, Liph, Lrrc66, Lrrfip1, Ly6d, Mafg, Mall, Mansc1,
Mapk6, Matk, Mcm3, Mcm6, Mcpt2, Mcub, Mgat4a, Mgst1, Mogs, Ms4a8a, Mt2, Mtss1, Muc4, Mup18, Myo1a, Myo6, Naip5, Ndnf, Nectin3, Neurl3, Nlrc4, Noxa1, Nr1i2, Olr1, P2rx4,
Papss1, Paqr8, Pate4, Pde7a, Pdia4, Pdia5, Pdzk1ip1, Pglyrp1, Pgm1, Pgm2, Pigr, Pik3r5, Pla2g4e, Pld1, Plekha2, Plekhg1, Plk1, Plscr1, Pou2af3, Pou2f3, Ppp1r3b, Prdx1, Prdx6, Prex1, Prom1,
Prss22, Prss32, Ptges, Ptgs2, Rac2, Raph1, Rassf6, Rdh10, Rgs13, Ripply3, Rnf183, RP23-281F13.1, RP24-560O24.2, Runx1, S100a1, Scmh1, Scnn1g, Sdc1, Sema4b, Serpinb5, Sft2d1, Sftpd, Sh2d6, Sh2d7, Sh3kbp1,
Sh3pxd2b, Shtn1, Slc16a9, Slc25a24, Slc26a2, Slc38a1, Slc44a4, Slc4a7, Slc52a3, Slc67a2, Acat2, Sox2, Sox9, Spib, Spns2, Sppl2a, Sprr2a3, St3gal4, St6gal2, St8sia6, Stk11ip, Rp2, Stk38l, Strip2, Synj2,
Themis3, Tlr2, Tm7sf2, Tmc5, Tmcc3, Tmprss4, Tnfsf13, Tprg1, Trpm5, Tspan14, Tspan3, Tspan6, Uhrf1, Unc5cl, Vav1, Vav3, Vil1, Vopp1, Vps37c, Wars1, Wdr72, Wfdc1, Wnt11, Rad51, Zfp704

Down-regulated or lower (250):
2200002J24Rik, Abat, Acsl1, Acta2, Actg2, Adam11, Adamts10, Adamts8, Adarb1, Adcy7, Adk, Afap1l1, Agtpbp1, Akt2, Aldh7a1, Amotl2, Amy1, Anxa6, Apc2, Aplp1, Arhgap29, Arhgap6, Arhgdig, Arl3, Asic2,
Atp2b4, B4galt2, Bckdha, Cacna1h, Camk2b, Cap2, Cavin2, Cd300lg, Cd320, Cdh3, Cdkn1c, Celf3, Cfl2, Chchd7, Chgb, Chka, Clmp, Clybl, Cnn1, Col15a1, Col4a3, Col6a2, Col7a1, Col8a2, Coq10a,
Coxfa4, Cpe, Cped1, Cplx2, Cryab, Ctnnd2, Cuedc1, Cxcl12, Cxxc5, Cygb, Cyp4b1, Dact3, Dapk1, Dennd5a, Des, Dipk1b, Disp2, Dmpk, Dnajb5, Dnm1, Dpt, Dst, Dtnbp1, Dtx3, Echdc2,
Eln, Enah, Enho, Eno3, Entrep1, Fah, Fam161a, Fat4, Fbln2, Fbxl16, Fermt2, Fgfr1, Fkbp6, Flna, Flnc, Fnbp1, Gabarapl1, Gjd2, Gm11627, Gmpr, Gng4, Gprasp2, Gramd1a, Grb10, Grina,
Gstz1, Gucy1a1, Hagh, Hdgfl3, Hdc, Hsd17b10, Hspb2, Hspb7, Htr3a, Idh3g, Inka2, Insm1, Insrr, Isyna1, Itpkb, Jam2, Jam3, Jcad, Kank2, Kcnip3, Kcnk3, Kcnma1, Kcnmb2, Klhl21, Kyat3,
Ldb2, Lgals1, Ly6c1, Man2a2, Map1lc3a, Map4k2, Gck, Mapk12, Mapk8ip1, Mesd, Mgp, Mmrn1, Mpdz, Ms4a4d, Mtss2, Mturn, Myh10, Myh11, Myl9, Mylk, Mypn, Nacad, Nacc2, Ncald, Ndrg2, Ndufs8,
Nexn, Nfasc, Nherf2, Nme2, Nrbp2, Nrp1, Nrsn1, Nt5c3b, Ntm, Ogn, P2rx1, Pcbp3, Pgbd5, Pid1, Pim3, Pitpnm2, Pkia, Plpp1, Plpp3, Plscr2, Pnma8b, Ppm1m, Ppp1r12b, Ppp1r3c, Prelp,
Prkab2, Prnp, Prune2, Tns1, Rai2, Rapgef4, Rarres2, Rasa4, Rasl11b, Rcan2, Rdh7, Rdx, Ric3, Rspo4, Scg5, Scn7a, Scrn1, Sdc3, Selenbp1, Sesn1, Setd7, Sez6, Sfxn3, Sirt2, Slc18a2,
Slc25a23, Slc25a4, Slc26a6, Slc29a4, Slc48a1, Slc6a15, Slc6a17, Slco2b1, Smad9, Smarca1, Smarcd3, Smim1, Smtn, Snrk, Sphkap, Stard8, Stim1, Stxbp1, Sun2, Svep1, Syne1, Synm, Synpo2, Syp, Tacc1,
Taf9b, Tagln, Tbc1d24, Tbc1d8, Tex15, Tgfb1i1, Tgfb3, Thra, Timp2, Tmem242, Tmem38a, Tmem89, Tnfrsf19, Tnr, Tns2, Tpm2, Ttc28, Ttc7b, Tusc3, Unc5a, Unc80, Vegfb, Vwa5b2, Zeb2
